Screen: Cell-essential genes in SK-MEL-24
Species: Homo sapiens
Database: BioGRID ORCS
Description: To identify gene hits at an FDR < 0.05, ORCS estimated FDRs for the CERES Avana dataset using customized gold-standard positive and negative sets of genes. The custom positive set included genes essential in at least 90% of cell lines in both the CERES Avana dataset (PMID:29083409) and the 10 lines included in Bertomeu et al. (PMID:29038160). The custom negative set included genes essential in zero cell lines from one of the two datasets and in <=10% of the other dataset.
Cells: SK-MEL-24 (Melanoma Cell Line)
Setup: Timecourse, 21 Days
Phenotype: cell proliferation
Library: Avana (CRISPRn, knockout, Cas9)
Format: Pool, negative selection
Genes scored: 17670
Analysis: CERES
Hit criterion: Score.2 (FDR) < 0.05
Study: Meyers RM (2017), PMID 29083409

Hits (1769):
PSMB3, RAN, PSMD7, CDC123, PSMD14, POLR3A, PSMA6, EIF2S1, SNRPF, HNRNPK, ATP6V1B2, CCT3, PSMA3, ETF1, YRDC, PSMA1, VCP, EEF2, SNRNP200, PHF5A, RPL37, DTYMK, KIF11, AARS1, GINS2,
ATP6V0C, DBR1, SMU1, PSMA2, SARS1, PRPF19, XAB2, POLR2E, CDK1, PSMB5, DONSON, COPB2, RRM2, WEE1, SNRPD1, ANKLE2, POLR2L, NARS1, RPL12, SPC24, RNGTT, VPS25, PDRG1, SRSF2, NUDT21,
KPNB1, TRNT1, PAFAH1B1, RPL23, POLR2I, NEDD1, CDC45, PPP2R1A, CHEK1, TXNL4A, PSMA4, PSMA5, SF1, SBDS, RRM1, LTO1, TARS1, LUC7L3, DYNLRB1, SNRPB, POLR2A, ATP6V1A, PFDN2, ANAPC11, PRPF8,
PSMD4, CHAF1B, HAUS1, POLD3, PSMB4, PRELID1, SOD1, COPG1, PLK1, INTS11, YARS1, POLE, KARS1, COPA, CIAO3, PUF60, RABGGTB, SRSF3, POLR1C, NSF, NEDD8, GGPS1, RPL10A, ACTL6A, SF3A1,
GINS1, PSMD13, EIF4A1, RUVBL1, MTREX, SS18L2, ECD, TRAPPC3, RPA1, DNAJC17, SNU13, RPL27, DPAGT1, ATP6V0B, PCNA, ZPR1, PRPF31, CLTC, TXN, CDC16, RPL4, CCT4, MASTL, RBM22, CCND1,
RPS6, CDC23, USP5, CDK9, SF3B3, RABGGTA, SRSF7, SFPQ, UBL5, ISCU, CNOT3, INTS3, ATP1A1, CHMP6, HSPA9, MTBP, CSE1L, PRIM1, SLC39A7, ATP6V1F, PCBP1, HMGCS1, RPS29, ESPL1, FBL,
WDR7, DYNC1H1, SNRPD2, THOC1, U2AF1, TUBGCP2, ZMAT2, EIF3CL, LRR1, NDC80, ARL2, SEC61A1, RPS9, RACGAP1, EIF2B3, COPB1, EIF3I, HAUS5, CDC20, NAPG, SF3B4, QARS1, LSM2, RPL18, RPL18A,
PSMD3, ANAPC4, EIF4A3, RNPC3, MCM5, SNRPG, PRPF6, ELP1, RPLP2, ATP6V1G1, RPS13, ELP6, GPN1, PSMB7, DHX8, CARS1, DHX15, POLR2J, FAU, RPL11, HSPA5, CHMP4B, TBCB, SUPT6H, HAUS4,
PSMC3, RPS19, PPP6C, MED30, WDR82, UBTF, POLR3B, EIF3E, GUK1, PSMD2, RPS16, RPS20, PSMG4, TIMELESS, ATP2A2, POLR2C, RPL14, ALG11, PSMC1, PSMC6, GEMIN5, RPL32, NAPA, SBNO1, TBC1D3C,
BANF1, PRPF38A, RPL24, DHDDS, POLE2, RPL8, RPL7A, RBM8A, PSMB6, SPC25, FARSB, SF3B5, PRELID3B, DUT, DTL, SF3A2, PSMA7, PCBP2, TTC27, SDE2, RACK1, SRSF1, NCAPG, CLNS1A, GSPT1,
RPS15A, CDC27, RPL5, NUTF2, EIF5, PTPA, NIP7, CWC22, CKAP5, DDB1, WDR43, DUSP4, CHMP2A, RPS24, WBP11, NCBP1, NFS1, TRAPPC1, POLR2B, ALG2, SNRPA1, YJU2, RPAIN, THAP1, SACM1L,
TRAPPC8, CFAP298, BRF2, UTP15, MCM2, ANAPC2, ZNF830, SRP54, UBC, GINS4, SNRPE, SART3, RPS11, POLR3K, RNMT, TOP2A, PTPN23, DPH3, DNM2, RPL17, RPLP0, XPO1, CCT2, MAK16, RPL7,
KIN, URI1, PPWD1, HAUS6, PIK3C3, IARS1, PPP4C, RPL19, RBM25, NCBP2, GPN2, CLP1, CSNK2B, PSMD6, EPRS1, ELP5, DYNC1I2, ARIH1, CDCA8, PC, RUVBL2, EIF1AD, SYS1, CRNKL1, RAD21,
CDK7, SUPT5H, TANGO6, DDX56, DHX37, SNAPC1, GTPBP4, CDC5L, PSMD1, SPOUT1, PSMC5, MCM4, CCNA2, WDR5, RPL9, VARS1, EEF1A1, SMG1, NUP93, TRMT112, MCM7, ORC6, TRAPPC4, GINS3, SSU72,
NUP133, RPS14, AFG3L2, KANSL3, POLR3F, ELP3, INTS9, NELFB, RSL24D1, CDT1, ISY1, THOC7, OSGEP, COP1, AURKB, PSMD11, RPS8, SMC2, TBCC, UBE2M, DNAJC9, SLU7, LSM7, POLR3H, EIF3G,
EIF3A, POLR2D, CRCP, BUD31, BUB3, BIRC5, PPA1, GTF2B, ECT2, HYOU1, NHLRC2, SNRNP35, MARS1, HSPE1, DARS1, NUP43, NAA50, CDC6, POLR2K, COPZ1, CCT8, RPS17, MDN1, NOP56, POLD1,
RPE, NPLOC4, ZNF207, RCC1, NACA, SSRP1, TCP1, TOP1, AHCY, ARF4, RPL35, ABCE1, RFC2, NUS1, AP2S1, SAP30BP, RPL3, POLR1A, SNF8, GPN3, PRMT1, U2AF2, NOP58, UTP4, USP36,
UPF2, DHPS, EFTUD2, SNRNP25, PGD, TAF6, COPS5, SMG6, MAT2A, CTCF, SRP14, EIF2B2, EP400, IK, GMPS, ZNHIT2, LCMT1, RBM14, GARS1, NUP85, RPA3, TUBB, FOXD4, SNW1, EFL1,
KDM2A, SON, RAE1, NXF1, EIF3B, SMN2, RPL31, PRPF38B, RPL23A, CIAPIN1, CENPW, MYC, RFC3, VPS28, BUB1B, DHX9, RPS3, CDC7, MED8, DAD1, SMC3, MSTO1, EIF3D, AURKA, CAPZB,
DDX42, ALG1, TIPRL, DMAP1, RPS2, RPL27A, NUF2, PSMB2, SEC13, NFYC, COPS6, SNAP23, CCT6A, PELP1, SNAPC5, CENPK, DCTN5, CIAO1, DDX41, RBM39, AHCTF1, CTU2, RRN3, SAP18, SF3A3,
SF3B1, HARS1, INTS1, RFT1, BRIX1, RPA2, TBCD, RPL15, BUD23, ANAPC1, KAT8, TPX2, CNIH4, RPL26, PMF1, CHERP, RBM17, ARCN1, LYRM4, SMG5, SNRNP27, RRP12, TBC1D3H, RPAP1, WDR70,
GTF2E1, CCNK, MED11, COPS3, PFDN6, ILF3, SNAPC3, TAF7, CHAF1A, DDX49, GBF1, AP2M1, CPSF6, RPS28, ERH, ST20-MTHFS, NDOR1, RPS3A, NMD3, TSPYL5, VHL, MVK, H3C15, LARS1, NFYB,
POLR2G, WARS1, NUP205, INTS5, SGO1, CIAO2B, WDR74, RPAP2, SAE1, KANSL1, TRAPPC11, TICRR, CYB5R4, DSN1, EIF5A, ZMAT5, CHMP5, HEATR1, EIF2B1, CTDP1, DDX54, CENPN, SNAPC2, INTS7, VPS41,
MED22, HNRNPM, NVL, VPS33A, SF3B2, NOP2, RPS27A, PSMG3, DDX55, RBBP6, YEATS4, DDX10, RPL13, HNRNPL, SUGP1, THOC5, ELOB, TAF5, AQR, KIF23, NRF1, USP8, PRMT5, LONP1, TSR1,
NIFK, PKM, EIF3M, URM1, PSMB1, UTP20, MCM3AP, PPP1R10, TAF8, ATP6V1E1, RBBP5, CCT5, UBA2, RPS12, TFRC, SMARCB1, JAZF1, ELP2, RPS18, HSPD1, NR2C2AP, PPP2CA, CUL3, FAM25G, URB1,
AIRIM, NOL8, HNRNPC, SNRPD3, KRABD5, MOCS3, XRCC6, VIRMA, TOPBP1, ATP6V1C1, PPAN, TUT1, UBE2I, PRC1, BANP, MCM6, SCFD1, RPS23, TSEN2, PMPCA, INTS6, SRBD1, NELFA, KTI12, SYMPK,
POLR2H, CDC73, GAPDH, DDX47, HAMP, RMP64, GMPPB, HGS, PABPN1, SNRNP70, GRWD1, PAF1, BRD4, NRDE2, HMGCR, SEC61G, CPSF1, PHB2, PRPF4, MCM3, RPP21, CDC42, METTL16, CACTIN, RANGAP1,
CMPK1, WDR55, CPSF2, RPS25, SUPT16H, PHB1, TXNRD1, EXOSC4, ANKRD20A2P, DDX6, CEP192, TONSL, XRN1, SENP6, STRAP, ZNF217, TRRAP, GFPT1, TNPO3, COPE, CCNH, SNAPC4, SLC7A6OS, BMS1, ATP6V1D,
GNL2, NDUFAB1, SNRPC, SETD1A, NMT1, RFC5, THOC3, LSM8, TIMM23, UBE2L3, POLR2F, PDCD11, RPS5, RSL1D1, SPCS3, ARMC7, RPL36, WDR75, POLR1B, EIF4G2, ABCF1, TUBGCP4, GPS1, AFG2B, TRA2B,
MAU2, CCDC174, BAP1, IPO13, CCAR1, CUL2, SUPV3L1, ATF4, DDX24, INCENP, POLA2, SRCAP, RPLP1, TUBG1, SEH1L, PSMC4, RPS15, TBCA, DDX23, NSA2, INTS4, YARS2, PELO, CCDC86, LSM6,
CHMP3, PPP1R8, ACTR2, STX18, VMA22, PCID2, ZC3H18, DCTN6, GTF2A2, PRPF3, TARDBP, ITGAV, SYF2, RBMXL1, TOMM40, CHMP1A, ARRB1, PSMD12, KIF18A, VMA12, MMS22L, PGM3, RPSA, TRAPPC5, PREB,
MIS12, UBE2N, ACTR8, ATR, NUP107, ACTR6, TPR, EEF2KMT, PRPF40A, ALDOA, UFD1, UFM1, NUP214, TRIAP1, NUBP2, POGZ, HINFP, CNOT2, FCF1, ATP6V1H, PSMC2, DCTN2, ELAC2, WDR77, YAE1,
CDCA5, NOC3L, TUBGCP3, LSM4, STX5, NCAPD2, CENATAC, TMED7, TTK, NDUFS1, POLR1F, OTOP1, RPL37A, TSG101, MED6, RPL17-C18orf32, PPP1R12A, CPSF4, EIF2B5, PHAX, COPS4, UBA3, EMC3, USPL1, WAC,
RPN1, ELL, PHF12, SMARCE1, NUP160, HNRNPH1, YKT6, UBAP1, EMC7, VPS18, NOP16, RPL34, TOP3A, POLR3C, TERF2, SHQ1, MED1, SRP68, ZNF559, TFIP11, GJA3, KAT5, BORA, NUP62, PCF11,
DNAAF10, IARS2, WDR18, HSPE1-MOB4, PFDN1, TIMM10, TOMM22, ACIN1, VPS13D, HAUS8, NOL10, MMS19, TLN1, RPL38, CDK11A, ZMYND8, TMED2, TUBGCP5, SOX10, ZC3H8, WSCD2, PPP4R2, GTF3C1, ILF2, U2SURP,
TAF2, ENO1, EIF3F, ZBTB35, INTS8, FARSA, POLD2, PSMD8, RAC1, AQP7, PMPCB, RUMY2, FBXO5, DET1, TSEN54, BRF1, SNIP1, MFAP1, UPF1, SCAP, RARS1, MIS18A, INTS2, GPX4, GOSR2,
SEPSECS, TYMS, FERMT2, EXOSC8, PAXBP1, EIF6, HDAC3, NCAPG2, YPEL5, GTF2E2, MTPAP, PSTK, NMNAT1, PAM16, PLRG1, PRPF18, RBBP8, ALG14, BYSL, MED26, H2BC11, RPTOR, HAUS3, EIF2B4, CDC37,
PES1, FAM86B1, RPL6, MRPL33, ANAPC5, RAD17, ADRM1, RGPD6, KRI1, TINF2, NUBP1, TARS2, SEM1, EXOSC5, RANBP2, SMC4, POLR3E, TGS1, LCE1C, PRKRA, NLE1, CWC27, MED4, ILK, ACTR10,
INTS12, TMED8, PSMG2, EIF4E, SUMO2, NUP88, TIPIN, CHMP7, PFDN5, MRGBP, VMP1, FEN1, COPS8, TRIR, GCN1, DDX18, EWSR1, PEA15, GRPEL1, PYM1, WDR12, KANSL2, ACTR1A, ETFB, TUBA1C,
TRMT5, RBM48, PPP1R2, RNPS1, DDX59, RNF14, UQCRH, NOL9, ADSS2, RFC4, POP5, PYROXD1, CEP43, OR1J1, EGLN1, TAF10, CDIPT, NCAPD3, SYT1, RPAP3, EIF3H, OR2T3, PIK3R4, EIF4B, SF3B6,
BRAF, UBA52, NUDC, MTF1, PAK1IP1, YY1, ZSCAN20, DCTN3, PPIL4, ARID2, IFITM3, RIOK2, COX7C, RFK, MRPL21, SPRTN, KCTD10, CHD4, NAMPT, DHX33, DOHH, NELFCD, SMC6, RBM19, CLSPN,
PI4KA, GTF3A, GALP, MED9, AKIRIN2, THG1L, LSM5, CTR9, NAT10, RRS1, AFG2A, LSM3, CMTR1, CHCHD4, NAE1, TUBA1A, NOL11, SPDL1, SKA3, KCNC3, TMEM184A, UBR4, PSME1, CTU1, CNOT1,
SKIC8, SKP1, MED17, PPME1, PGAM1, GTF2F2, PPP6R3, DDX19B, BCLAF1, TTC1, RAD9A, MAD2L1, AGAP6, POLR3D, ISCA2, CENPH, PDCD2, PWP2, TUBGCP6, UTP3, SNUPN, SMNDC1, EXOSC6, RIOK1, NCAPH2,
LRRC37A3, MTOR, DDX51, ZNF382, PPP1R11, CHCHD1, XRN2, ADSL, TMA16, TICAM2, DHX36, NOPCHAP1, TSEN34, OR8D1, FAM32A, MON2, ASB4, IPO11, IMP3, MPC2, SLC7A8, MVD, UQCRFS1, COASY, EXOSC7,
SRP9, FNTA, ELP4, NBEAL1, KLC2, OR5K2, CEP131, SDHB, UBA5, VAC14, IMP4, KRR1, CDK6, BRD2, WDR3, PPARGC1B, NOP14, FMC1-LUC7L2, RPP14, CPSF3, SOX9, SLC35B1, ZNF407, TSC2, SMC5,
SASS6, PNN, DDX11, NPAT, BDP1, DICER1, DDX19A, FGF10, RPRD1B, COX17, NOC4L, URB2, EPN3, TTI1, CTDNEP1, MED7, PPP2R3C, H2BC13, SPCS2, EXOSC2, SRSF11, H3C13, FCHO2, CFDP1, GNL3,
ACTR1B, LENG8, KIF20A, SLC1A5, GLE1, EBNA1BP2, NOB1, NOTCH2NLA, ZBTB11, NAA25, MRPS21, EEF1G, NUCB1, FIP1L1, PAXIP1, KEAP1, SRRM2, TAF12, RPF2, ELAVL1, UBE2D3, MYADM, H2BC4, ZNF687, RPN2,
WNK1, BUD13, MED21, NUP155, 729574, EIF4G1, ARFRP1, OR4F4, SDC1, PLEKHG3, FIBP, PSMG1, TBCE, GTF2H1, VPS51, LSG1, TMEM258, NAA35, PDAP1, PRRC2A, DDOST, DDX20, NKAPD1, CINP, UXS1,
ARGLU1, HMGN2, CDC40, NDUFS8, STRN, KLHL11, ALG1L1P, CENPT, ARPC4, SPNS1, LSP1, LTV1, CCS, RBAK-RBAKDN, PPP1R7, NFRKB, CHORDC1, IPO7, TAF1C, NUP153, NSL1, NELFE, PPM1E, COG3, NDUFV2,
PLK4, DPF2, INO80, ZNF492, DDA1, XPO5, NOP10, CUL1, GTF2A1, RPP40, CAND1, BRD8, ATP6V0D1, ZNF254, UBXN4, CNN2, COPS2, ZNG1B, CEBPZ, IFITM2, TPP2, GTF3C2, SEPHS2, CCT7, MARK2,
UQCRC1, CDK12, SART1, ZWINT, ISG20L2, PISD, GLRX5, OR7D4, EEFSEC, CFLAR, BOP1, NFYA, DR1, PNKP, TACC3, NPHS1, MAD2L2, RTF2, RPIA, OR1D2, EIF2S2, UQCRC2, OR1J4, UBE2C, ATRIP,
KRT18, YJU2B, RPL41, NDUFS5, SRRM1, NUCLEOLIN, VPS72, EIF5B, ATP5F1B, ZFC3H1, MRPS23, SLC39A5, NOLC1, SFSWAP, MYO1H, GEMIN6, TTC14, PPY, BNIP1, PPIL2, KRTAP4-2, BCL2L1, CDAN1, RPL36AL, RPL13A,
MATR3, RBM42, TBL3, TNFAIP2, ANAPC10, CMKLR1, NDUFA2, PTK2, DHFR, MEPCE, OR7A10, SET, DNAJC8, TRAIP, DDX27, CYC1, RRP15, NDC1, EXOC3, MCM10, MANF, NDUFA8, AGAP5, RPL7L1, NUP98,
METAP1, CRIPTO, SIN3A, MOG, FDPS, NUDCD3, RPL30, TBC1D3B, NCAPH, ALYREF, ORC1, RNF4, RAD52, WDHD1, COQ4, NOP53, CYCS, RNF40, XRCC5, HNRNPA0, MARS2, VPS37A, PPM1G, INTS14, RGPD4,
GGTLC2, LRPPRC, RAD51D, ESS2, CHGA, SYVN1, AATF, LINC03124, IFT70A, RNF20, ZNG1C, CHLSN, STAT5A, RNASEK, EIF5AL1, IPO9, YTHDC1, DDX46, DCTN4, ATP5F1D, NAA15, RHOQ, FIG4, CENPE, GLRX3,
ITGB7, SLC38A2, SDHD, SDHAF2, ANKRD11, ZFP90, ST20, MRPL27, TEX10, ESF1, UTP11, POTEG, EIF2AK4, MIS18BP1, PHF23, RCL1, STK40, TEAD1, SEC16A, TNS3, INTS15, HSPA8, ERCC2, ZNF442, C3orf38,
NRBP1, MRPL10, RPS7, KRT8, NBAS, COQ5, ROMO1, HSP90B1, DNAJA3, RAB7A, ARGFX, PXN, OR51E1, H2BC6, IMPDH2, NDUFB3, RSRC2, RPS27, CFD, ATG9A, WWTR1, FDXR, PABPN1L, H2AC4, OR4S1,
PPIE, SCNM1, NIPBL, ADAT2, PDCL, SGF29, SNRPA, SUGT1, NXT1, KHDC4, LENG1, MED18, TELO2, MCRS1, SCAF1, SLC4A5, NPEPPS, RBSN, PPCDC, NOL7, MZT1, RCOR1, TUSC2, TMX2, PKMYT1,
TXNDC17, USP37, OR2M3, WTAP, STXBP3, SRP19, HYPK, TMSB10, KRTAP9-4, VRK1, WDR73, POLRMT, ATP5MF, MRPS27, TSC1, H2BC14, GOLGA6A, TAMM41, ICE1, MRPL43, OR4E2, ING3, BRCA2, EXOSC9, FRG2C,
GEMIN4, E4F1, COIL, SSB, TP53RK, ANKS6, KCMF1, DHX38, LIMS1, TRPV3, CHKA, NBPF3, VPS16, RPP30, DSCR4, STX4, AMD1, UTP18, ACOT12, SLC7A5, SDHC, NDE1, CCNL1, NHP2, ARL4D,
TWF1, UMPS, POU5F1B, NDUFB4, DYNLL1, COX5A, CDK2, RTF1, RBM33, TXNL4B, EXOC8, SPATA31A6, MRPS5, PPIAL4D, DCTN1, MKNK1, MED27, PPIA, CLK2, GSDMA, H2AC20, NDUFS2, GFER, MRPL53, ZCCHC9,
KATNB1, ACHE, EIF1, DPY19L2, MPHOSPH10, GPI, CSDE1, KIF20B, DCLRE1B, ELOC, BHMT2, PNPT1, PPP1CA, FRG2, DDN, SRF, EDC4, GNPNAT1, NPB, GYS1, C9orf78, ARPC3, MRPL57, CENPC, ATL2,
CDC26, SRP72, ZNHIT6, CASC3, UQCRQ, CCDC59, OR7A17, ZNG1E, NSMCE3, ECT2L, GOT2, NSMCE2, NOM1, RBM28, USP19, DOLK, MRPL4, FNTB, NUDT4, ZNF236, CAP1, SLC25A3, METTL3, INHBE, GRAMD1A,
GAK, MRPL49, RRP7A, STON1-GTF2A1L, HOXC10, GTF3C6, PDE4DIP, LSM14A, RNF123, MNAT1, TOMM20, USP39, EXOSC3, OR6F1, EGLN2, TNNT2, FXN, PLA2G10, GARIN5A, SP2, MED28, C19orf53, DHFR2, SUPT4H1, KRTAP5-7,
NAA20, AAMP, CADM4, ZNF24, EAF1, COX6C, STIL, FKBP3, BCL9, BRCA1, DIMT1, CEP85, CARM1, SLC35G6, KRT10, TMED10, OR1E2, PAGR1, MRTO4, UFL1, PPP1CB, MIMS1, POP4, NDUFB10, SDAD1,
RBX1, METAP2, DRAP1, PDCD7, TKT, AIDA, ATXN10, OSBP, EPOP, MCMBP, TTI2, LETM1, ARPC2, METTL14, GTF2F1, ZBTB17, NDUFA6, TSFM, DENR, GNB1L, DLG1, CXCL14, NAGLU, PDCD5, OR10Z1,
IPPK, POP1, KNL1, GPATCH1, SEC61B, GPX5, NDUFS7, POMP, DHX16, NFKBIE, COG1, COX6B1, TPI1, VPS45, ZNHIT3, IHO1, ANLN, EARS2, SDHA, NDUFB7, CCNB1, TPT1, ATP5F1C, PPAN-P2RY11, HARS2,
MST1, PALM2AKAP2, PPM1B, UAP1, CDK4, EXOC5, PLEKHN1, COA6, COG2, TEPSIN, MED29, RPS21, KIFC2, EXOC4, CS, NDUFB8, IFNLR1, MRPL38, BLOC1S3, MRPL45, LTBP3, CSTF3, NDUFV1, HMGB1, H2BC18,
GTF3C5, TIGD1, KDELR2, BARD1, BUB1, CFL1, NOL6, CACNB3, MED20, CEP350, CLASRP, SRSF10, SARNP, KIAA1143, ZNF574, TOR2A, GTF2H4, PSD4, PWP1, MRPL18, TUBB8, CENPA, SMAGP, ZNF692, NPM1,
H2AC13, RNF8, JUND, IYD, CTNNBL1, PIP5K1A, NDUFAF3, H2AC12, SETD5, RTTN, RPL29, ATP5F1E, INO80B, ZNF317, INS, CIT, SARS2, TGFB1I1, PRUNE1, MYG1, NUP35, TCERG1, FAM133B, C12orf56, LARS2,
MRPL16, TIMCC, OGFR, BTBD9, FNBP4, CYP2A13, RAD51, TIMM13, NOC2L, NDUFC2, ZNF155, RRP1, TMEM127, CSNK1A1, SPTLC1, RTRAF, PFKFB4, ZNF468, SAP130
